# CPC013 A375 6H-BRD-A07614565-10.0

Organism: Homo sapiens
Source: Enrichr library LINCS L1000 Chem Pert
Set type: genes differentially expressed after treatment with a drug or compound
Resource: https://clue.io/

Up-regulated or higher (63):
- AASS (aminoadipate-semialdehyde synthase)
- ABCA4 (ATP binding cassette subfamily A member 4)
- ADCY2 (adenylate cyclase 2)
- ADH5 (alcohol dehydrogenase 5 (class III), chi polypeptide)
- AKT1 (AKT serine/threonine kinase 1)
- AP3S2 (adaptor related protein complex 3 subunit sigma 2)
- ARHGAP19 (Rho GTPase activating protein 19)
- ARHGEF3 (Rho guanine nucleotide exchange factor 3)
- ASRGL1 (asparaginase and isoaspartyl peptidase 1)
- BIRC2 (baculoviral IAP repeat containing 2)
- BTF3P11 (basic transcription factor 3 pseudogene 11)
- C2CD5 (C2 calcium dependent domain containing 5)
- CA4 (carbonic anhydrase 4)
- CCL25 (C-C motif chemokine ligand 25)
- CDH3 (cadherin 3)
- CEBPD (CCAAT enhancer binding protein delta)
- CEP72 (centrosomal protein 72)
- CEP76 (centrosomal protein 76)
- CPD (carboxypeptidase D)
- DYNC1LI2 (dynein cytoplasmic 1 light intermediate chain 2)
- ENTREP3 (endosomal transmembrane epsin interactor 3)
- EPOR (erythropoietin receptor)
- EPS8L2 (EPS8 signaling adaptor L2)
- ESYT1 (extended synaptotagmin 1)
- FBXO9 (F-box protein 9)
- GHR (growth hormone receptor)
- GPATCH1 (G-patch domain containing 1)
- GRIK1 (glutamate ionotropic receptor kainate type subunit 1)
- GRN (granulin precursor)
- GTF2H3 (general transcription factor IIH subunit 3)
- HDAC6 (histone deacetylase 6)
- HLF (HLF transcription factor, PAR bZIP family member)
- HSD17B11 (hydroxysteroid 17-beta dehydrogenase 11)
- IL27RA (interleukin 27 receptor subunit alpha)
- JUN (Jun proto-oncogene, AP-1 transcription factor subunit)
- KAT7 (lysine acetyltransferase 7)
- KHDRBS3 (KH RNA binding domain containing, signal transduction associated 3)
- LMO4 (LIM domain only 4)
- MAU2 (MAU2 sister chromatid cohesion factor)
- MNAT1 (MNAT1 component of CDK activating kinase)
- NPEPL1 (aminopeptidase like 1)
- NR2F6 (nuclear receptor subfamily 2 group F member 6)
- PAX4 (paired box 4)
- PKLR (pyruvate kinase L/R)
- PLCE1 (phospholipase C epsilon 1)
- PMPCA (peptidase, mitochondrial processing subunit alpha)
- PRY (PTPN13 like Y-linked)
- PTK2B (protein tyrosine kinase 2 beta)
- RAD50 (RAD50 double strand break repair protein)
- REEP4 (receptor accessory protein 4)
- RPA1 (replication protein A1)
- RREB1 (ras responsive element binding protein 1)
- SLC14A2 (solute carrier family 14 member 2)
- SLC27A3 (solute carrier family 27 member 3)
- SOX11 (SRY-box transcription factor 11)
- ST3GAL6 (ST3 beta-galactoside alpha-2,3-sialyltransferase 6)
- STXBP2 (syntaxin binding protein 2)
- TBC1D1 (TBC1 domain family member 1)
- TEX10 (testis expressed 10)
- UBE2C (ubiquitin conjugating enzyme E2 C)
- WNT7A (Wnt family member 7A)
- WSB2 (WD repeat and SOCS box containing 2)
- ZNF148 (zinc finger protein 148)

Down-regulated or lower (11):
SLC25A16, ATP2B2, HMBS, CDKN1A, HSPH1, CLEC1B, BEX4, EPB41L1, ELOVL6, ALDOA, MELK
